CPC014 HA1E 6H-BRD-K83691318-10.0
Homo sapiens, Enrichr library LINCS L1000 Chem Pert

Set type: genes differentially expressed after treatment with a drug or compound
Resource: https://clue.io/

Up-regulated or higher (68):
DSP, VAPB, H2BC8, CENPS, MEIS3P1, MTMR7, TMEM230, ADAM17, CCND2, ITFG2, RBM15B, GYS1, TRIM13, CD3G, C5, TIMELESS, ADRA2B, EDA, GRID2, ZBTB3, ARAP2, IPO9, ALDOC, CDHR1, WASHC3,
ADCY2, DR1, ELK4, APOE, DLEC1, PSMD9, MNAT1, DHTKD1, GABBR2, ARHGAP28, MOCS2, GNL3L, ADCK2, UBQLN2, NBR1, AMDHD2, GPR85, ACKR1, FAM149B1, GUSBP11, ALPK1, HFE, FAM182B, ARFRP1, NCR3,
EPB41L1, IKBKB, COCH, ADH5, GRB7, CEP76, CLOCK, CALM1, FAM234B, CALHM2, ECD, ASRGL1, TBC1D1, BMP15, FCAR, IKBKE, CIRBP, ERLIN1

Down-regulated or lower (36):
ABCA5, ACAD8, ACOT7, AKAP9, AOX1, ASGR1, AZI2, BTN2A2, CACNA1I, CALM1, CCDC33, CCL5, CD24, CDC42, CENPC, CMPK1, CPNE3, DPY19L2P2, EHMT1, EML3, GAR1, GPATCH8, KCNJ12, LAMA2, LINC00472,
NALF2, NOP14-AS1, PDLIM2, PGRMC1, PHGDH, RFX5, SEC61A2, SNTB2, SYNRG, TBP, TUBB6
